Gene set: 7,3,4-THIF
Species: Homo sapiens
Database: Harmonizome dataset DeepCoverMOA Drug Mechanisms of Action
Link: https://pubchem.ncbi.nlm.nih.gov/compound/5284648
Set type: drug perturbation
Association: gene-small molecule associations by differential expression of gene following small molecule perturbation
Measurement: protein expression by mass spectrometry

High expression (100):
FN1 FBRSL1 CYP4F11 TTLL4 SQSTM1 HTRA2 FKBP1A CKS1B HMOX1 MED19 SLC25A39 PSRC1 NQO1 TRIP12 C2orf42 TEC SRXN1 UNC93B1 ZBTB6 GTSF1 IQSEC2 TNKS2 GCLM BHLHA15 ZBTB45
COL18A1 UBE2W GCLC DEGS1 KAT14 TMUB2 NOS3 ZKSCAN2 CTSV RPP21 ABCB6 MID1IP1 HMGXB3 PACC1 FCF1 SUV39H2 IFRD1 RPS27A SULT1A1 ADIRF MCEE LSM3 MED18 SH3TC2 POLR2K
SF3B5 PEDS1 NFE2L2 STMN2 SLC38A9 CKS2 SCD LTAP1 CBR1 TPM4 HINT1 RNF6 MYZAP CD58 IRF2 EEF1A1 MSX1 SLC7A11 PUSL1 PLD6 LGALS1 RAD51 ATXN2 MSMO1 TPM2
IREB2 C8orf76 PTP4A2 SUPT3H PXMP2 SLC6A9 CPN1 LIPA TACSTD2 VMA12 NABP2 AP1S2 ZBTB48 NECTIN1 ANTKMT RELL1 CCNQ KLHL15 GPC1 RCE1 CSGALNACT2 TMEM39A RNF41 JAGN1 ANO8

Low expression (99):
- KMT2B (lysine methyltransferase 2B)
- ZC3H12A (zinc finger CCCH-type containing 12A)
- RBL2 (RB transcriptional corepressor like 2)
- TEN1 (TEN1 subunit of CST complex)
- SPIN4 (spindlin family member 4)
- OBSL1 (obscurin like cytoskeletal adaptor 1)
- KIAA0513 (KIAA0513)
- ADAM22 (ADAM metallopeptidase domain 22)
- MAST3 (microtubule associated serine/threonine kinase 3)
- MALSU1 (mitochondrial assembly of ribosomal large subunit 1)
- CAPN6 (calpain 6)
- SARDH (sarcosine dehydrogenase)
- CNTRL (centriolin)
- APEX2 (apurinic/apyrimidinic endodeoxyribonuclease 2)
- SYDE1 (synapse defective Rho GTPase activating protein 1)
- LATS1 (large tumor suppressor kinase 1)
- RNF185 (ring finger protein 185)
- MYT1 (myelin transcription factor 1)
- OTUB2 (OTU deubiquitinase, ubiquitin aldehyde binding 2)
- C2CD3 (C2 domain containing 3 centriole elongation regulator)
- CLCN5 (Cl-/H+ antiporter 5)
- CNST (consortin, connexin sorting protein)
- NTN1 (netrin 1)
- SMTN (smoothelin)
- ZFHX4 (zinc finger homeobox 4)
- ZNF711 (ZFX family zinc finger ZNF711)
- EIF3C (eukaryotic translation initiation factor 3 subunit C)
- VIM (vimentin)
- IMMP2L (inner mitochondrial membrane peptidase subunit 2)
- PLCL2 (phospholipase C like 2)
- VWA5B2 (von Willebrand factor A domain containing 5B2)
- MT-ND4 (mitochondrially encoded NADH dehydrogenase 4)
- SLC12A4 (solute carrier family 12 member 4)
- ARMC5 (armadillo repeat containing 5)
- SLC44A2 (solute carrier family 44 member 2 (CTL2 blood group))
- RHBDD2 (rhomboid domain containing 2)
- MIIP (migration and invasion inhibitory protein)
- FBXO45 (F-box protein 45)
- LAMTOR2 (late endosomal/lysosomal adaptor, MAPK and MTOR activator 2)
- COX6B1 (cytochrome c oxidase subunit 6B1)
- TNNI3K (TNNI3 interacting kinase)
- CECR2 (CECR2 histone acetyl-lysine reader)
- MACO1 (macoilin 1)
- TYSND1 (trypsin like peroxisomal matrix peptidase 1)
- FARS2 (phenylalanyl-tRNA synthetase 2, mitochondrial)
- PLSCR1 (phospholipid scramblase 1)
- CD320 (CD320 molecule)
- MINDY2 (MINDY lysine 48 deubiquitinase 2)
- MON1A (MON1 vesicular trafficking associated A)
- TRIM37 (tripartite motif containing 37)
- AMPD1 (adenosine monophosphate deaminase 1)
- RAD54L (RAD54 like)
- GFER (growth factor, augmenter of liver regeneration)
- TBC1D14 (TBC1 domain family member 14)
- MAP1LC3B2 (microtubule associated protein 1 light chain 3 beta 2)
- SLC25A23 (solute carrier family 25 member 23)
- DDX11 (DEAD/H-box helicase 11)
- ENTPD2 (ectonucleoside triphosphate diphosphohydrolase 2)
- GPAM (glycerol-3-phosphate acyltransferase, mitochondrial)
- SELENOK (selenoprotein K)
- PPM1D (protein phosphatase, Mg2+/Mn2+ dependent 1D)
- CCDC71L (coiled-coil domain containing 71 like)
- TMEM41A (transmembrane protein 41A)
- MINDY4 (MINDY lysine 48 deubiquitinase 4)
- FTH1 (ferritin heavy chain 1)
- GABARAPL2 (GABA type A receptor associated protein like 2)
- AMZ2 (archaelysin family metallopeptidase 2)
- LRP11 (LDL receptor related protein 11)
- MT1E (metallothionein 1E)
- CCDC32 (coiled-coil domain containing 32)
- LRP6 (LDL receptor related protein 6)
- PSMB10 (proteasome 20S subunit beta 10)
- AURKAIP1 (aurora kinase A interacting protein 1)
- HSPH1 (heat shock protein family H (Hsp110) member 1)
- VCF1 (VCP nuclear cofactor family member 1)
- LNX2 (ligand of numb-protein X 2)
- LRRC20 (leucine rich repeat containing 20)
- DDX60 (DExD/H-box helicase 60)
- GID8 (GID complex subunit 8 homolog)
- NOTCH3 (notch receptor 3)
- ATP23 (ATP23 metallopeptidase and ATP synthase assembly factor homolog)
- NEMP1 (nuclear envelope integral membrane protein 1)
- CDC25C (cell division cycle 25C)
- UBE3D (ubiquitin protein ligase E3D)
- DPH1 (diphthamide biosynthesis 1)
- TTYH3 (tweety family member 3)
- EGR1 (early growth response 1)
- PPP2CA (protein phosphatase 2 catalytic subunit alpha)
- MT2A (metallothionein 2A)
- ZNF629 (zinc finger protein 629)
- PEF1 (penta-EF-hand domain containing 1)
- DMD (dystrophin)
- DSTYK (dual serine/threonine and tyrosine protein kinase)
- ARL6IP6 (ARF like GTPase 6 interacting protein 6)
- MIGA2 (mitoguardin 2)
- TDG (thymine DNA glycosylase)
- ACBD5 (acyl-CoA binding domain containing 5)
- DCP2 (decapping mRNA 2)
- RAB3C (RAB3C, member RAS oncogene family)
